Organism: Homo sapiens
Source: Enrichr library Old CMAP
Set type: genes differentially expressed after treatment with a drug or compound
Resource: http://www.broadinstitute.org/cmap/

Up-regulated or higher (100):
ACACB, ADH5, ADTRP, ALDH3A2, ANOS1, AP3B1, APAF1, ARHGAP10, ARIH2, ASF1A, ASPH, ATAD2, CACNG4, CANX, CCDC6, CCNA1, CCNG2, CD24, CDKN1C, CHD1L, CRK, CSNK1G3, CSTF3, CUL4B, CYRIB,
DAZAP2, DBNDD1, DCUN1D4, DET1, DMWD, DNAJA4, ESR1, EXT1, FGF1, GCFC2, GON4L, GPD2, GUSBP3, HMGB3, HNMT, HSP90B1, IFNAR1, INPP5B, IST1, JAK2, KDM4C, LMAN1, LRRC37A3, MAGEF1, MAP3K2,
MATR3, MBNL1, MBTD1, MCF2L, MED28, MET, MFSD6, MPHOSPH9, NCKAP1, NEK2, NNT, NOTCH2, NPM3, OTULINL, PALMD, PBX2, PGAP1, POMT2, PPIL2, RAB6A, RAD23B, RBBP6, RDH11, RRM1, RSPH14,
SAXO6, SCYL2, SGPP1, SHCBP1, SKI, SLC4A7, SOX4, STK17B, TCAF1, THBS1, TIA1, TLR2, TPD52L1, TRAM1, TRIM29, TTC38, U2AF2, UBR5, WDTC1, WEE1, ZFYVE9, ZNF253, ZNF286A, ZNF614, ZNF84

Down-regulated or lower (100):
- ACTG2 (actin gamma 2, smooth muscle)
- ADAM15 (ADAM metallopeptidase domain 15)
- AHDC1 (AT-hook DNA binding motif containing 1)
- ALDH2 (aldehyde dehydrogenase 2 family member)
- ALPK1 (alpha kinase 1)
- ANKRD11 (ankyrin repeat domain 11)
- ANKRD40 (ankyrin repeat domain 40)
- AP1G2 (adaptor related protein complex 1 subunit gamma 2)
- ARID3B (AT-rich interaction domain 3B)
- ARMC6 (armadillo repeat containing 6)
- ASAP1-IT1 (ASAP1 intronic transcript 1)
- ASCC2 (activating signal cointegrator 1 complex subunit 2)
- BICRA (BRD4 interacting chromatin remodeling complex associated protein)
- BIRC3 (baculoviral IAP repeat containing 3)
- CDK5RAP2 (CDK5 regulatory subunit associated protein 2)
- CHCHD7 (coiled-coil-helix-coiled-coil-helix domain containing 7)
- CHKB (choline kinase beta)
- CLK3 (CDC like kinase 3)
- CLSPN (claspin)
- CNPY3 (canopy FGF signaling regulator 3)
- CYBC1 (cytochrome b-245 chaperone 1)
- DDX54 (DEAD-box helicase 54)
- DEF6 (DEF6 guanine nucleotide exchange factor)
- DGAT1 (diacylglycerol O-acyltransferase 1)
- DOCK1 (dedicator of cytokinesis 1)
- ETNK2 (ethanolamine kinase 2)
- FAM53B (family with sequence similarity 53 member B)
- FANCE (FA complementation group E)
- FBXO2 (F-box protein 2)
- FPGS (folylpolyglutamate synthase)
- FURIN (furin, paired basic amino acid cleaving enzyme)
- GLDC (glycine decarboxylase)
- GRWD1 (glutamate rich WD repeat containing 1)
- HDAC3 (histone deacetylase 3)
- HDAC7 (histone deacetylase 7)
- HINFP (histone H4 transcription factor)
- HYI (hydroxypyruvate isomerase (putative))
- IFI6 (interferon alpha inducible protein 6)
- IFT56 (intraflagellar transport 56)
- INF2 (inverted formin 2)
- ISYNA1 (inositol-3-phosphate synthase 1)
- JUNB (JunB proto-oncogene, AP-1 transcription factor subunit)
- KCNN4 (potassium calcium-activated channel subfamily N member 4)
- KIAA0894
- KLC2 (kinesin light chain 2)
- KRT4 (keratin 4)
- MAN2B1 (mannosidase alpha class 2B member 1)
- MAP6D1 (MAP6 domain containing 1)
- METTL25B (methyltransferase like 25B)
- METTL8 (methyltransferase 8, tRNA N3-cytidine)
- MGMT (O-6-methylguanine-DNA methyltransferase)
- MOXD1 (monooxygenase DBH like 1)
- MUM1
- MXRA8 (matrix remodeling associated 8)
- NT5DC3 (5'-nucleotidase domain containing 3)
- OPLAH (5-oxoprolinase, ATP-hydrolysing)
- PBLD (phenazine biosynthesis like protein domain containing)
- PIGH (phosphatidylinositol glycan anchor biosynthesis class H)
- PIN1 (peptidylprolyl cis/trans isomerase, NIMA-interacting 1)
- PLA2G15 (phospholipase A2 group XV)
- POLM (DNA polymerase mu)
- PTDSS2 (phosphatidylserine synthase 2)
- PYCARD (PYD and CARD domain containing)
- RABEPK (Rab9 effector protein with kelch motifs)
- RAD54L (RAD54 like)
- RBM38 (RNA binding motif protein 38)
- RNF121 (ring finger protein 121)
- SERTAD3 (SERTA domain containing 3)
- SGTA (small glutamine rich tetratricopeptide repeat co-chaperone alpha)
- SH3GL1 (SH3 domain containing GRB2 like 1, endophilin A2)
- SHPK (sedoheptulokinase)
- SLC25A10 (solute carrier family 25 member 10)
- SLC29A2 (solute carrier family 29 member 2)
- SLC38A12 (solute carrier family 38 member 12)
- SMPDL3B (sphingomyelin phosphodiesterase acid like 3B)
- SPAG4 (sperm associated antigen 4)
- SPAG7 (sperm associated antigen 7)
- SPATA2L (spermatogenesis associated 2 like)
- SPECC1L (sperm antigen with calponin homology and coiled-coil domains 1 like)
- SPIN1 (spindlin 1)
- STEEP1 (STING1 ER exit protein 1)
- STK16 (serine/threonine kinase 16)
- STK25 (serine/threonine kinase 25)
- SUPT5H (SPT5 homolog, DSIF elongation factor subunit)
- TCTN1 (tectonic family member 1)
- TEDC2 (tubulin epsilon and delta complex 2)
- TIMM50 (translocase of inner mitochondrial membrane 50)
- TLN1 (talin 1)
- TM7SF2 (transmembrane 7 superfamily member 2)
- TMEM62 (transmembrane protein 62)
- TNRC6B (trinucleotide repeat containing adaptor 6B)
- TOM1 (target of myb1 membrane trafficking protein)
- TWF2 (twinfilin actin binding protein 2)
- UBIAD1 (UbiA prenyltransferase domain containing 1)
- UBQLN4 (ubiquilin 4)
- UNC119 (unc-119 lipid binding chaperone)
- URB2 (URB2 ribosome biogenesis homolog)
- VPS35L (VPS35 endosomal protein sorting factor like)
- ZMAT5 (zinc finger matrin-type 5)
- ZNF8 (zinc finger protein 8)

Set: chloramphenicol-1795
